Set: Chlorhexidine (diacetate)_C32
Species: Homo sapiens
Database: Harmonizome dataset Tahoe Therapeutics Tahoe 100M Perturbation Atlas
Description: Chlorhexidine (diacetate) perturbation in C32 cell line (Tahoe Therapeutics)
Set type: drug perturbation
Association: gene-drug perturbation associations by differential expression of gene following drug perturbation
Measurement: gene expression by RNA-seq

Increased expression (100):
NDRG1, FN1, GPC6, PTPN12, HIVEP3, CD109, IMMP2L, ERO1A, KMT2C, SETBP1, NAV2, ESYT2, AHR, PRELID2, ENO1, SERPINE2, SPRED1, NUP58, FMNL2, FNDC3B, DST, CHSY1, KIRREL1, ASPH, UBR5,
LEF1, NBAS, HIF1A, ITPR1, PTK2, FBXO7, NAMPT, P4HA1, STRIP2, ITPR2, AFDN, TMEM178B, OXR1, LUC7L2, MMP14, PHC2, ZNF292, PPFIBP1, CUL3, RAD51B, HIVEP2, TPR, PTTG1IP, PI15, CDK19,
GALNT2, HNRNPA1, UBA6, IGFBP3, PRKRIP1, CAMSAP2, TMEM255B, KTN1, KMT2E, PRRC2C, ZYX, MACF1, SMURF1, HSP90AB1, TNIK, BABAM2, SFPQ, TANC2, APP, SRPK2, CPEB2, PPP1R12B, RNF145, PITPNC1, MRTFA,
EXOC4, CABIN1, VMP1, EGLN1, GBE1, FRMD6, NFAT5, SRRM2, RPS12, DCBLD2, AGAP1, FOXJ3, EXOC6B, WWP2, RUNX1, PDK3, RBM33, PTPRF, UACA, BPNT2, RPL3, CDC73, GANAB, BACE2, XPO6

Decreased expression (100):
GAPDH, HSPA5, VGF, SCD, MT2A, HSP90B1, VIM, INSIG1, IGFBP5, IFI16, PDIA4, AHNAK, NPR2, ACTG1, TRIM2, CANX, IER3, RRBP1, A2M, IFRD1, GNAS, ZC3H11A, MACROD2, FUS, NAV3,
POLR2A, ZNF704, IRF2BP2, SDCBP, TIMP3, NCOA7, LOC112694756, PCDH7, FRMD4A, CALU, TMEM263, ACSL3, VCL, ATF6, SFTPA2, CUX1, HSP90AA1, CPEB4, CPED1, SEMA5A, IGF1R, RPS24, CTTNBP2, ABTB2, ZBTB20,
TAGLN2, SNTB1, NPC1, RPLP1, GTF2B, AKAP12, UHMK1, ST6GALNAC3, FBXO32, BTG1, LGALS1, FOS, NPAS2, PDLIM5, LRRC23, HBP1, NASP, EGR1, COTL1, TNFRSF19, PNRC1, FHIT, VDAC1, HMCN1, BZW1,
MTDH, HMGCS1, HSPB1, ZEB2, TSPAN14, IQGAP1, TLE4, GARS1, CAVIN1, SLC38A1, INPP5F, TKT, ADNP, ZFYVE28, PDE10A, TIMP2, FCRLA, RNF130, IARS1, BZW2, LIMA1, MITF, YWHAZ, SREBF2, ST13
